Set: GSE93918 2 V 3 CLOZAPINE MOUSE
Species: Mus musculus
Database: Enrichr library RummaGEO DrugPerturbations 2025
Study: GSE93918
Set type: genes differentially expressed after treatment with a drug or compound
Resource: https://rummageo.com/

Up-regulated or higher (61):
- Tmsb10 (thymosin beta 10)
- Smoc2 (SPARC related modular calcium binding 2)
- Col6a2 (collagen, type VI, alpha 2)
- Pgam2 (phosphoglycerate mutase 2)
- Cpne6 (copine VI)
- Ctxn1 (cortexin 1)
- Cyb5r3 (cytochrome b5 reductase 3)
- Odad1 (outer dynein arm docking complex subunit 1)
- Gpx3 (glutathione peroxidase 3)
- S100a6 (S100 calcium binding protein A6 (calcyclin))
- Pnma3 (paraneoplastic antigen MA3)
- Nucb2 (nucleobindin 2)
- Marcksl1 (MARCKS-like 1)
- Eda (ectodysplasin-A)
- Vill (villin-like)
- Palm3 (paralemmin 3)
- Rsph9 (radial spoke head 9 homolog (Chlamydomonas))
- Tafa1 (TAFA chemokine like family member 1)
- Nr1d1 (nuclear receptor subfamily 1, group D, member 1)
- Caly (calcyon neuron-specific vesicular protein)
- Nelfcd (negative elongation factor complex member C/D, Th1l)
- Marchf9 (membrane associated ring-CH-type finger 9)
- Shisal1 (shisa like 1)
- Trp53i11 (transformation related protein 53 inducible protein 11)
- Hsbp1 (heat shock factor binding protein 1)
- Necab2 (N-terminal EF-hand calcium binding protein 2)
- Hap1 (huntingtin-associated protein 1)
- Mfsd2a (MFSD2 lysolipid transporter A, lysophospholipid)
- Grik5 (glutamate receptor, ionotropic, kainate 5 (gamma 2))
- Ctsz (cathepsin Z)
- Sat2 (spermidine/spermine N1-acetyl transferase 2)
- Fxyd6 (FXYD domain-containing ion transport regulator 6)
- Plk5 (polo like kinase 5)
- Amz1 (archaelysin family metallopeptidase 1)
- Slc16a3 (solute carrier family 16 (monocarboxylic acid transporters), member 3)
- Galnt5 (polypeptide N-acetylgalactosaminyltransferase 5)
- Pcbd1 (pterin 4 alpha carbinolamine dehydratase/dimerization cofactor of hepatocyte nuclear factor 1 alpha (TCF1) 1)
- Mtch1 (mitochondrial carrier 1)
- Usp2 (ubiquitin specific peptidase 2)
- Ppm1j (protein phosphatase 1J)
- Gpr83 (G protein-coupled receptor 83)
- Echdc2 (enoyl Coenzyme A hydratase domain containing 2)
- Pnck (pregnancy upregulated non-ubiquitously expressed CaM kinase)
- Tcfl5 (transcription factor-like 5 (basic helix-loop-helix))
- Wdr6 (WD repeat domain 6)
- Adamtsl5 (ADAMTS-like 5)
- Cnih2 (cornichon family AMPA receptor auxiliary protein 2)
- Snca (synuclein, alpha)
- Uchl1 (ubiquitin carboxy-terminal hydrolase L1)
- Lrrc3 (leucine rich repeat containing 3)
- St6gal2 (beta galactoside alpha 2,6 sialyltransferase 2)
- Tubb2a (tubulin, beta 2A class IIA)
- Fignl2 (fidgetin-like 2)
- Lbhd2 (LBH domain containing 2)
- Klc3 (kinesin light chain 3)
- Rragd (Ras-related GTP binding D)
- Hrk (harakiri, BCL2 interacting protein (contains only BH3 domain))
- Slc29a4 (solute carrier family 29 (nucleoside transporters), member 4)
- Zdhhc12 (zinc finger, DHHC domain containing 12)
- Dbp (D site albumin promoter binding protein)
- Emilin2 (elastin microfibril interfacer 2)

Down-regulated or lower (21):
Snw1 Atp5f1b Wnt10a Pgr Mllt6 Baz1b Otud7b Ppp1r16b Ncoa5 Rims3 Kmt2d Ppip5k2 Rasgrf2 Pcdha12 Osbpl1a Ctcf Kmt2c Hnrnpul2 Fn3k Pak5 Arhgef19
